# RARG knockdown 96h MCF7

Organism: Homo sapiens
Source: Enrichr library L1000 Kinase and GPCR Perturbations
Set type: genes differentially expressed after knockdown, knockout, mutation or overexpression of the named gene
Resource: https://clue.io/

Up-regulated or higher (300):
ABHD18 ADAM15 ADAM3A ADGB ADH1A ADORA1 ADRB1 AKAP11 AMZ2 ANKRD36BP2 AP4E1 APCS APPL1 ARFIP1 ASCL2 ATG4B ATP11A ATP8B3 ATXN3L AVPR1B BAAT BAIAP2 BAIAP3 BPNT1 BTC
BTNL2 C1orf50 C5AR2 C8G CANT1 CAPN10 CASP6 CATR1 CBX7 CCR9 CDX4 CDYL CEACAM3 CENPQ CEP135 CFAP46 CHPF2 CNBP CNTNAP3B COL4A3 CPLX2 CRTAM CTAGE1 CTPS1 CYP46A1
DAPK3 DDC DGKQ DHODH DISC1 DNAAF8 DOP1A DPH5 DRC3 DRD2 DUSP7 EDDM3B EFNB1 ELOA2 EOLA1 EPCIP EPS8L2 EXOSC1 FAM174C FASTKD4 FEZF2 FOXA2 FOXD3 FPGT GABRA4
GALC GCM2 GDF2 GFRA3 GFRA4 GHSR GPATCH2L GPD2 GPR135 GPR32 GPR6 GPX5 GRID2 GTPBP10 GTPBP8 GUCY1A2 H2BC15 H4C13 H4C6 HCFC2 HEATR6 HES2 HEXA-AS1 HEXB HEYL
HIKESHI HMGB3P1 HNRNPA3P1 HOXA7 HR HR44 HTR7P1 HYDIN IGHA1 IL18 INTS13 IQCE JAG2 KIZ KLHL26 KLK15 KRT35 LAMP2 LBX1 LCOR LENEP LILRA5 LINC00115 LINC00588 LOC100130354
LOC100130741 LOC100287483 LOC100505960 LOC1720 LOC57399 MAGEB4 MAGIX MAL MAPK4 MAPK8 MAT1A MBIP MCF2L-AS1 MGC4859 MINDY3 MLF1 MMACHC MMP25 MOCS3 MOS MRPL58 MRPL9 MTMR7 MTNR1A MTSS2
MYCNOS MYO7A NAB1 NACA2 NAG18 NDUFA13 NDUFA5 NDUFAF4 NDUFS3 NDUFS7 NMBR NOS1 NOS3 NPAP1 NPHP1 NPHP4 NPVF OCM2 OCRL OGA OPN1SW OR2F2 OR2J2 OR2W1 OR7C1
OSTM1 P2RX2 PAPOLB PARG PARP16 PCDHA5 PCDHGB6 PDE10A PDHB PDK2 PITPNB PLA2G2F PLA2R1 PLCH2 PLEKHH3 POF1B POU1F1 PPARA PPIAL4A PPIL2 PPP2R1B PRKG2 PRMT3 PSENEN PTH2R
PTTG2 PUF60 QRSL1 RAB23 RAP2A RB1 RBMXL2 RFX2 RFXAP RNF2 RNF32 RNFT1 RORB RPL13 RPL17 RPS3A RPS6 RPS6KB2 RRP9 RXFP3 RYR2 SARDH SEC14L3 SENP6 SERTAD3
SETDB1 SIGLEC8 SIX5 SLC10A1 SLC15A1 SLC16A3 SLC25A28 SLC25A42 SLC35A1 SLC4A5 SMAD6 SMCHD1 SMU1 SNAPC3 SNX3 SOHLH2 SOX14 SP3P SPAG6 SPATA31F2P SPEF1 SPRR1B STAM2 STAU2 SUMO4
SYT12 TADA3 TAF5 TAS2R1 TAS2R14 TAS2R9 TAX1BP3 TBC1D22B THOC6 TIGD6 TIMM17B TIMM8A TLR8 TLX2 TM4SF4 TMA16 TMEM156 TMEM242 TMOD2 TNFSF15 TNP2 TOGARAM1 TRADD TRAPPC2L TRPC3
TSGA10 TYW2 UBTD1 UQCR11 UTP14C VENTXP1 VHL WDR59 XRCC4 YY1AP1 ZBTB5 ZBTB6 ZCCHC4 ZMAT5 ZNF10 ZNF200 ZNF276 ZNF335 ZNF355P ZNF391 ZNF467 ZNF471 ZNF675 ZSCAN2 ZXDB

Down-regulated or lower (300):
AARS1, AATF, ABCC8, ACRV1, ADAM22, ADAMTSL4, ADCY10, AHSG, AIFM1, AKAP12, ALMS1, AMBP, ANAPC13, ANKRD55, APBA1, ARMCX6, ASH1L, ASIC1, ATF7, ATP2C1, B4GALT7, BCAN, BCL9, BEAN1, BNIP3,
BRD7P3, C11ORF48, C22orf46P, C2orf68, C6orf15, CABIN1, CABYR, CADM4, CALCOCO2, CALM2, CAPN7, CARM1, CBLB, CBLN1, CCL23, CD28, CDK11A, CDK5RAP1, CEP250, CFAP74, CHD7, CHRNA3, CHST10, CLCN1, CLEC11A,
CLIC1, CLTA, CLTB, CLUHP3, CNOT9, CPS1-IT1, CTDNEP1, CTNNB1, CUBN, CYP11B2, CYP19A1, CYP24A1, CYTH3, DCAF15, DCAF7, DCC, DEGS1, DENND5B, DENND6B, DHFR, DIO3, DNAH2, DNPEP, DOHH, DPF1,
DPP4, DPP8, DPY19L1P1, DVL2, ECEL1, EGFL7, EIF3A, EIF5, ELAC2, ELK4, EML3, ENOX1, ENTREP3, EPB41L3, EPM2A, ESF1, ESR2, FAM120A, FAM13C, FASLG, FOLH1, FOXRED2, FRK, FSTL3, FYCO1,
GABRG3, GARRE1, GNA11, GRAP2, GRIA4, HADHA, HCK, HERC4, HIF1A, HNRNPUL2, HOXC4, HSPA14, HSPA5, HTR1D, IFNA17, IFNA6, IFNA7, IGFBP1, IL22, INKA2, INPP5B, IQSEC3, ITSN2, KANK1, KIF5A,
KIFC3, KLC2, KLHL23, KRI1, KRT24, KRT38, KRT76, KRT84, LAIR1, LGALS14, LINC02249, LLPH, LOC282997, LOC79999, LRRC41, MAD2L1BP, MADD, MAP6D1, MAT2A, MBD3, MCM2, MIF, MIS12, MMP24, MPP2,
MPPED2, MT4, MTOR, MTPAP, MUC3B, MUL1, MYD88, MYO1F, NABP2, NCKAP1L, NDUFS1, NEDD4, NEDD8, NEK1, NFATC2IP, NFS1, NHERF4, NLRP1, NPDC1, NPHS1, NPHS2, NPIPB3, NSD2, NSL1, NUDCD3,
NUDT1, NUP88, NYX, OBP2A, OPN3, OR12D2, OR1F1, OR2B2, OR5I1, OR7E24, PATJ, PCBP1, PDK3, PDXDC1, PEX6, PFKFB2, PHF20L1, PHF24, PHTF2, PIGV, PLD1, PLEK, PLEKHM2, POLR1F, POMZP3,
PPP1R17, PPP6R1, PRKACG, PRPH2, PRRG2, PTCD1, PTGS2, PTPRR, PUS7L, PVT1, RAB3GAP2, RABIF, RAD51, RANBP3, RBL1, RBM12, RBM42, RCAN3, RETREG2, RND2, RNF220, RNPEPL1, ROR2, RPA1, RPIA,
RPL39, RPS15A, RPS6KC1, RRM1, RRP1B, RTN4, RUVBL1, SAV1, SCAND2P, SCARB1, SF3B3, SHCBP1L, SHOX2, SIN3B, SLC12A4, SLC26A6, SLC35E3, SLC43A3, SLC5A2, SLCO2A1, SMG6, SNAPC4, SPART, SPAST, SRR,
STAB2, TAF13, TAOK1, TAOK3, TAS2R13, TATDN2, TBC1D10B, TBX21, TBX6, TEX13B, TEX261, TEX28, TFAP4, TGM2, TLE6, TLK2, TMEM115, TNFSF12, TNR, TRAPPC12, TREML2, TRIM33, TRIM9, TRPM8, TSHR,
TTTY14, TUBGCP3, TYRO3, UBE2O, UBIAD1, UBR2, UBTF, VN1R1, VPS13A, VPS13D, WDR4, WDR77, WRAP73, ZC3H15, ZFAND3, ZFP30, ZMYM3, ZMYM4, ZNF280B, ZNF3, ZNF442, ZNF484, ZNF654, ZNF696, ZSWIM1
